Gene set: LJP006 BT20 24H-mitoxantrone-10
Species: Homo sapiens
Database: Enrichr library LINCS L1000 Chem Pert
Set type: genes differentially expressed after treatment with a drug or compound
Resource: https://clue.io/

Up-regulated or higher (81):
ADGRF5 FCER1G SULF1 CA12 HCLS1 BCL2A1 ID4 CPE FHL1 GUCY1B1 LYZ BTG3 SPON1 SELENOP F13A1 GOLT1B MXRA5 CTSS AQP9 GADD45B SDC2 SPRY1 ZNF91 NREP ADRB2
SCD COPA CSRP2 KCTD12 MAP2 FAS HP LRRC15 BCHE GRWD1 KCNJ8 HSD11B1 BLNK GLUL TRPS1 G0S2 MLLT11 SLC1A3 AAMDC TIMP3 C5AR1 TYROBP CHI3L1 SNX11 CCN2
STC1 RBP4 GATAD1 PMAIP1 SERPINA1 IFI30 LMO3 STK38L SRPRA DNAJB9 SERPINF1 FN1 MXRA7 ESR1 IFRD2 DST GLRX CCL20 WT1 CYP51A1 PTN SCARB2 CFB TM7SF2 VEGFA
TMEM259 FPR1 LAPTM5 GPX3 THBS1 CPD

Down-regulated or lower (75):
FHL2, CAMK2G, PLK1, B4GALT5, YWHAE, SPINT2, MMP7, ALCAM, EXT1, CDH1, ID1, PSMB8, G6PD, S100A6, MGP, CENPF, CENPA, CDC20, NQO1, FN1, DNAJB1, NFIB, APOBEC3B, ERBB2, SPINK1,
GLOD4, CYP1B1, USP22, FGFR2, CXCL12, ARNT2, PSCA, COTL1, EEF1A2, CDH3, RIPK4, PIP, TXNRD1, DAG1, LASP1, PLPP2, PROM1, FSTL1, CLTA, CCNF, ANXA3, EGFR, SLPI, CCNA2, S100A7,
TPM1, ADGRG6, AKR1B10, GPX2, NUCKS1, KRT17, FXYD5, CCNB2, AHNAK, U2AF1, BASP1, KAZN, OLFM4, ABL1, TBL1XR1, HMG20B, TCN1, RARRES1, FOXO3, VPS35, KRT7, GATA3, TNPO1, PLAC8, ATMIN
